# Brain Microvessels Microdissection Matched GSE142209 1

Organism: Mus musculus
Source: Enrichr library RNAseq Automatic GEO Signatures Mouse
Set type: genes differentially expressed between conditions of a GEO RNA-seq study

Up-regulated or higher (250):
Abcb1a, Abcc4, Abcc9, Abcg2, Abhd2, Ablim1, Acadl, Acer2, Actn4, Acvrl1, Adgrf5, Adgrl4, Afap1l1, Agrn, Ahnak, Akap12, Amotl2, Anxa3, Anxa5, Apcdd1, Apod, Apoe, Arhgap29, Arhgap31, Arhgef5,
Arpc1b, Atp10a, Atp13a5, Atp1a2, B2m, B4galt4, Bcam, Bgn, Bsg, C130074G19Rik, Ca4, Cald1, Cav1, Cavin1, Cavin2, Ccdc141, Cd151, Cd2ap, Cd34, Cd93, Cdh5, Ceacam1, Cfh, Cgnl1, Cldn5,
Clic4, Clic5, Cobll1, Col4a1, Col4a2, Cp, Cst3, Ctnna1, Ctsh, Cxcl12, Cyb5r3, Cyth3, Cyyr1, Ddc, Dlc1, Dock1, Dock9, Ece1, Ecm2, Egfl7, Egflam, Ehd2, Emcn, Eng, Entpd1,
Eogt, Epas1, Erg, Esam, Esyt1, Esyt2, Ets1, Flna, Flt1, Fn1, Fzd4, Fzd6, Garre1, Gm28437, Gm29216, Gm9800, Gnai2, Gnai3, Golim4, Gpcpd1, H2-D1, H2-K1, H3f3b, Hba-a2, Hbb-bs,
Heg1, Hip1, Hmcn1, Hspg2, Id1, Igf1r, Igf2, Igfbp7, Il6st, Iqgap1, Itga1, Itga6, Itgb1, Itih5, Itm2a, Itprid2, Jag1, Jam2, Jcad, Kank2, Kank3, Elk3, Kctd10, Kdr, Kif1c,
Klf4, Lama2, Lamb2, Lamc1, Laptm4a, Lars2, Lats2, Lmo2, Lsr, Ltbp4, Ly6a, Ly6c1, Ly6e, Map3k20, Mcl1, Mindy1, Mpzl1, Msn, mt-Atp6, Mtus1, Myh11, Myh9, Myl9, Mylk, Myo10,
Myo1b, Ndrg1, Nes, Net1, Nherf2, Nid1, Nkd1, Notch1, Notch3, Notch4, Ocln, Id3, Pakap, Palmd, Parvb, Pde5a, Pdgfrb, Pdlim5, Pecam1, Phactr2, Plat, Pltp, Podxl, Pon2, Ppfibp1,
Prom1, Pros1, Ptn, Ptprb, Ptprg, Ptprm, Tns1, Rasgrp3, Rassf3, Rgs3, Rgs5, Rhoa, Rnf213, Rpl13a, Rps23-ps1, S1pr3, Selenop, Sema3c, Sema3g, Sema7a, Serinc3, Serpinh1, Sgms1, She, Shroom4,
Slc16a1, Slc22a8, Slc2a1, Slc30a1, Slc40a1, Slc6a20a, Slc6a6, Slc7a1, Slc7a5, Slco1a4, Slco1c1, Slco2b1, Slfn5, Sod3, Xdh, Sparc, Spock2, Sptbn1, Srgap2, Srgn, St3gal6, St6galnac2, St8sia4, Syne2, Synm,
Tagln2, Tbc1d4, Tek, Tfrc, Tgfbr2, Tie1, Timp3, Tjp1, Tln1, Tm4sf1, Tmsb4x, Tns2, Tpm4, Trim56, Tsc22d1, Uaca, Utrn, Vcl, Vim, Vtn, Vwa1, Wasf2, Wwtr1, Xkrx, Zfp36l1

Down-regulated or lower (250):
Cplx2, Ndrg4, Nfix, Rab3c, Nrxn3, Adam22, Nfasc, Rab6b, Ca10, Septin3, Lgi1, Ank2, Gnao1, Scn1a, Hsp90aa1, Diras2, Srcin1, Astn2, Gabrg2, Lonrf2, Mycbp2, Mapt, Prune2, Adcy1, Rnf157,
Atcay, Rnf14, Creg2, Chd5, Ncam2, Chl1, Nsg2, Kifap3, Nbea, Kif5c, Kif1a, Ppp2r2c, Thy1, Gnaz, Slc38a1, Hivep2, Prkar1b, Ptprd, Mmp17, Rapgef4, Nptx1, Pcdh7, Zyg11b, Stox2, Stx1b,
Magi2, Spock1, Dkk3, Robo2, Dnajc6, Fam171b, Fasn, Ppm1l, Nav3, Ogfrl1, Vxn, Olfm1, Myo5a, Scn1b, Stk32c, Sptbn2, Slc25a23, Hk1, Pcdh9, Cadm2, Scn8a, Atp1a3, Gabra1, Wdr7, Tmx4,
Slc8a1, Cadm3, Tppp, Slc24a2, Grin1, Gdap1, Chga, Lgi2, Etl4, Agtpbp1, Cacnb4, Pcdha4, Pcsk2, Lmo3, mt-Co1, Brinp2, Gria2, Atp2a2, Map1b, Sv2a, Napb, D430041D05Rik, Serinc1, Syt11, Syt7,
Clstn1, Frrs1l, Dclk1, Ctnnd2, Cadps2, Syn1, Cnksr2, B3galt2, Adora1, Cadps, Stxbp1, Lmtk2, Atxn10, Nptxr, Uxs1, Epha7, Atp1b1, Cacng2, Mapk10, Kcnma1, Kif5a, Kcnj9, Kcnb1, Sorl1, Scrn1,
Stau2, Opcml, Clip3, Dnm1, Camk4, Grin2b, Vamp2, Smim13, Nrn1, Mdh1, Cntn1, Ank3, Chgb, Prickle2, Fut9, Cdc50a, Cers6, Celf4, Madd, Snap25, Plcxd2, mt-Co2, Synj1, Syt1, Lpgat1,
Hpcal4, Matr3, Celf2, Pclo, Hectd4, Gpm6a, Rbfox3, Sgtb, Sh3gl2, Unc80, Tspyl4, Arhgap35, Psd3, Slc6a17, Jakmip2, Plppr4, Sacs, Eno1, Pacsin1, Cacna2d1, Ndfip1, Nefl, Ppp1ccb, Prepl, Slitrk1,
Sv2b, Spin1, Camk2b, Amigo1, Epb41l1, Oxr1, Scn2a, Trim44, Sel1l3, Add2, Tnr, Pde4a, Camk1d, Rims1, Slc4a10, Kcnq3, Apc, Rtn3, Kif1b, Tmod2, 6430548M08Rik, Prkcb, Kcna2, Prkcz, Frmpd4,
Gm5160, A830018L16Rik, Eef1a2, Map2, Tbr1, Grin2a, Erc2, Snap91, Cdr1, Gpr26, Dmxl2, Chn1, Ppp3r1, Rph3a, Gabrb3, Dlgap1, Slc17a7, Purb, Ina, Ttc3, Glrb, Trim37, Pgm2l1, Slc35f1, Gabrb1,
Map1a, Cmip, Akap6, Atp6v0a1, Hcn1, Srgap3, Gabbr2, Actr1b, Rbfox1, Sprn, Hspa4l, Nefm, Ppp3ca, Sh3rf3, Sgsm1, Pkm, Cul2, Rtn1, Slc2a13, St8sia3, Cyfip2, Gria3, Satb1, Herc1, Aak1

Study: GSE142209
